Organism: Homo sapiens
Source: Harmonizome dataset Tahoe Therapeutics Tahoe 100M Perturbation Atlas
Set type: drug perturbation
Association: gene-drug perturbation associations by differential expression of gene following drug perturbation
Measurement: gene expression by RNA-seq

Increased expression (100):
IGF2, BACE2, EXT1, LAMC2, PITPNC1, ITGA2, TM4SF1, TJP1, TRIO, SMAD3, MACF1, NKD1, IGF1R, EGFR, MYO1E, HMGA2, SHB, FRMD4A, LRRFIP1, IGFBP1, FBXO11, RPS8, CDH13, RAD51B, SQSTM1,
MYH9, LAMB3, CTNNA1, LGALS3, SAMD4A, DST, CSNK1A1, NUFIP2, HNRNPA2B1, ATP2C2, KLF5, AFDN, PLOD2, POLR2A, NFKB1, CUL3, UBE2E2, ROBO2, CEACAM6, USP9X, VCL, DSPP, PARP14, MTHFD1L, CMIP,
RABGEF1, HECTD1, ATXN1, EIF4G2, NFKBIZ, ZMYND8, HIVEP2, CUX1, VTI1A, RBM47, FUS, YWHAE, C6orf62, MCL1, PCNX1, ACIN1, SLC38A2, ENO1, RB1CC1, PPP1R15A, SLC7A2, TENT5A, ELOF1, MAST4, APOB,
ACTN4, GCC2, SERPINE1, MAP2K1, WNK1, JAK1, SEMA4B, BOD1L1, AKAP12, TNIP1, KMT2C, ADAR, CD44, SIK3, TBL1XR1, UBR4, KTN1, SPTBN1, PTPRM, CANX, PABPC1, ATP1B1, TAOK1, LIMCH1, SYT1

Decreased expression (100):
- GAPDH (glyceraldehyde-3-phosphate dehydrogenase)
- ZC3HAV1 (zinc finger CCCH-type containing, antiviral 1)
- GRB10 (growth factor receptor bound protein 10)
- TMSB10 (thymosin beta 10)
- HSPA5 (heat shock protein family A (Hsp70) member 5)
- HSP90AA1 (heat shock protein 90 alpha family class A member 1)
- NDRG1 (N-myc downstream regulated 1)
- HSP90B1 (heat shock protein 90 beta family member 1)
- NPEPPS (aminopeptidase puromycin sensitive)
- CD55 (CD55 molecule (Cromer blood group))
- LMAN1 (lectin, mannose binding 1)
- ERO1A (endoplasmic reticulum oxidoreductase 1 alpha)
- AKAP9 (A-kinase anchoring protein 9)
- MGAT5 (alpha-1,6-mannosylglycoprotein 6-beta-N-acetylglucosaminyltransferase)
- KIAA1217 (KIAA1217)
- STAT6 (signal transducer and activator of transcription 6)
- RPS25 (ribosomal protein S25)
- DOCK4 (dedicator of cytokinesis 4)
- ZFAND3 (zinc finger AN1-type containing 3)
- PDE10A (phosphodiesterase 10A)
- GPCPD1 (glycerophosphocholine phosphodiesterase 1)
- INPP4B (inositol polyphosphate-4-phosphatase type II B)
- KDM2A (lysine demethylase 2A)
- SEC24D (SEC24 homolog D, COPII component)
- MAGI2 (membrane associated guanylate kinase, WW and PDZ domain containing 2)
- GPRC5A (G protein-coupled receptor class C group 5 member A)
- MYOF (myoferlin)
- ABHD17C (abhydrolase domain containing 17C, depalmitoylase)
- KIAA1671 (KIAA1671)
- ZMYM2 (zinc finger MYM-type containing 2)
- FNDC3A (fibronectin type III domain containing 3A)
- WDR45B (WD repeat domain 45B)
- S100A6 (S100 calcium binding protein A6)
- WARS1 (tryptophanyl-tRNA synthetase 1)
- RPS19 (ribosomal protein S19)
- FBXL20 (F-box and leucine rich repeat protein 20)
- MXI1 (MAX interactor 1, dimerization protein)
- DSCAM (DS cell adhesion molecule)
- RPS16 (ribosomal protein S16)
- TMTC2 (transmembrane O-mannosyltransferase targeting cadherins 2)
- PIK3C2A (phosphatidylinositol-4-phosphate 3-kinase catalytic subunit type 2 alpha)
- RIGI (RNA sensor RIG-I)
- PTMA (prothymosin alpha)
- WSB1 (WD repeat and SOCS box containing 1)
- COG6 (component of oligomeric golgi complex 6)
- PDE4D (phosphodiesterase 4D)
- NSD3 (nuclear receptor binding SET domain protein 3)
- RPLP0 (ribosomal protein lateral stalk subunit P0)
- ABLIM1 (actin binding LIM protein 1)
- WASF2 (WASP family member 2)
- COPA (coat protein complex I subunit alpha)
- KATNBL1 (katanin regulatory subunit B1 like 1)
- RPL31 (ribosomal protein L31)
- SETD5 (SET domain containing 5)
- RPS12 (ribosomal protein S12)
- ASAP1 (ArfGAP with SH3 domain, ankyrin repeat and PH domain 1)
- CALD1 (caldesmon 1)
- F3 (coagulation factor III, tissue factor)
- TANK (TRAF family member associated NFKB activator)
- MYO5B (myosin VB)
- KDM3B (lysine demethylase 3B)
- SRP54 (signal recognition particle 54)
- MDM2 (MDM2 proto-oncogene)
- IMMP2L (inner mitochondrial membrane peptidase subunit 2)
- PRELID2 (PRELI domain containing 2)
- MBD5 (methyl-CpG binding domain protein 5)
- ANXA2 (annexin A2)
- RAB6A (RAB6A, member RAS oncogene family)
- YWHAZ (tyrosine 3-monooxygenase/tryptophan 5-monooxygenase activation protein zeta)
- GULP1 (GULP PTB domain containing engulfment adaptor 1)
- PRKRIP1 (PRKR interacting protein 1)
- DENND1A (DENN domain containing 1A)
- CNOT2 (CCR4-NOT transcription complex subunit 2)
- RPL35A (ribosomal protein L35a)
- PPP4R3B (protein phosphatase 4 regulatory subunit 3B)
- BASP1 (brain abundant membrane attached signal protein 1)
- VIM (vimentin)
- OXSR1 (oxidative stress responsive kinase 1)
- PKM (pyruvate kinase M1/2)
- KANSL1 (KAT8 regulatory NSL complex subunit 1)
- ZNFX1 (zinc finger NFX1-type containing 1)
- DOCK9 (dedicator of cytokinesis 9)
- FOXO3 (forkhead box O3)
- CD46 (CD46 molecule)
- NBEA (neurobeachin)
- CAMTA1 (calmodulin binding transcription activator 1)
- IFIT2 (interferon induced protein with tetratricopeptide repeats 2)
- FNBP4 (formin binding protein 4)
- P4HB (prolyl 4-hydroxylase subunit beta)
- FOXO1 (forkhead box O1)
- KDM6A (lysine demethylase 6A)
- TBC1D22A (TBC1 domain family member 22A)
- PEG10 (paternally expressed 10)
- DLG1 (discs large MAGUK scaffold protein 1)
- PAN3 (poly(A) specific ribonuclease subunit PAN3)
- RRBP1 (ribosome binding protein 1)
- TBCA (tubulin folding cofactor A)
- MARCHF6 (membrane associated ring-CH-type finger 6)
- SMURF2 (SMAD specific E3 ubiquitin protein ligase 2)
- EHBP1 (EH domain binding protein 1)

Gene set: Lapatinib ditosylate_NCI-H2122
Lapatinib ditosylate perturbation in NCI-H2122 cell line (Tahoe Therapeutics)
